Gene list: BRD-K58324650
Species: Homo sapiens
Database: Harmonizome dataset LINCS L1000 CMAP Chemical Perturbation Consensus Signatures
Set type: small molecule perturbation
Association: gene-small molecule associations by differential expression of gene following small molecule perturbation
Measurement: gene expression by L1000 assay

Increased expression (343):
NOVA1, TAF1A, ZFP30, ZSCAN9, RHOA, GLRB, FOXE1, PPP1R11, KLHDC8A, GPM6A, H2BC12, FZD1, ZCCHC4, NME1, TRMT13, YRDC, TTC9, GRIA2, B3GALNT1, OR6A2, CNR1, RPAP2, NEUROD1, FGF12, TTC4,
TBCE, WNT2B, ARCN1, ZNF248, BTBD8, ZPR1, ZNF702P, SERBP1, ZNF180, PCNX4, MAP3K20, RPL23AP7, ZNF571, RRP8, DGKI, ITGA9, SPATA7, CYP2A6, RPS25, SIPA1L1, EIF2S1, EPS15L1, ZNF135, CEP43, NOL10,
MS4A2, SCN1A, TNNI3K, BEND5, ZNF35, ANKRD34C, ZNF223, NMBR, EIF3I, MAGOHB, ZNF345, ZNF623, ZNF117, PPBPP2, ZFP37, SH3GL2, RRP15, DIS3, ZNF287, ZNF227, CCKAR, APPL1, RPS4X, ZNF23, ZNF112,
ACTR3, ZNF529, NKAPD1, CTAGE1, GPX5, ZNF410, RAB7A, EN2, CNBP, TUBB6, KCNJ3, ZNF274, CSF2, MTHFD2L, ENTR1, KCNA1, NLRP3, PLEK2, CDK1, MYL12B, LRP2, DENND1A, EIF1, NFASC, PLEKHA2,
RPP40, C10orf88, ZNF253, PSG9, RTRAF, CEP295, MRPL3, RGS7, TAS2R16, FPGT, MPO, NGDN, RBL1, LRIG2, EPPIN, PLPP3, BMP5, CMPK1, ZNF484, ARMCX4, DOCK5, CERS6, EYA2, TSPAN15, MAGI2,
ZNF157, RIT2, FUT9, TTC28, ZNF107, ZNF239, TRMT5, FERRY3, ZNF614, MIR600HG, ECT2, RANBP1, ZNF415, SLC25A24, DDX31, GFAP, CD34, RABEPK, TPSAB1, RPL7, LPAR4, PLA2G5, ZNF175, NDUFB2, SSTR2,
MTMR7, RPL6, GPRC5D, ZBED8, ZSCAN31, HRH4, APLP2, TFB2M, NTRK2, TAS2R10, CYP4A11, MAP3K9, KRTAP2-4, TCEAL1, ZNF302, METTL8, IFNA5, CGGBP1, DIRAS3, NOL11, FAM204A, TUBD1, HPGDS, MAF, MGAM,
EXOC2, ZFX, SBSPON, CTLA4, BEGAIN, ITM2A, GABRA6, RSL1D1, HBB, RGS20, ZNF468, FCMR, SERPINB8, HMGN2, PGGT1B, ZNF675, RFPL1S, ADAM7, TAS2R1, GRWD1, MTHFD1, ACTR8, PAPPA2, MMP8, CRB1,
NACA4P, GAD1, SLC26A3, EMC1, BMI1, BRD3OS, ZMYM1, MCF2L2, GIN1, ADAM23, NHLH2, TAF13, SEC61A2, PPIA, SYCE1L, USP7, CYP7A1, MLXIPL, ZBTB6, BLZF1, ITPR1, EDDM3A, MSANTD2, ZNF250, ZNF835,
NOTCH2, HEY1, GID4, SMCHD1, LRRTM4, SNRPF, FAM3C, TIMP4, TPK1, HSPA12A, CD84, RPS3A, ZNF202, TSPO, SETBP1, PDE1C, BAIAP2L2, NRAS, CENPI, CADPS, CSRNP3, GPM6B, ZNF84, BRIX1, CCNB1,
GNRHR, OBI1, PITPNB, ZNF510, TOP2A, TRPS1, MIR9-1HG, CDYL, EIF3L, FGF4, CDKN3, EIF2B3, CPLANE1, PSMA3, KIF4A, ZNF226, ZKSCAN7, IMPG1, RPL26, FGR, CCL7, FAM110B, ZNF174, VIPAS39, TRMT44,
KIF15, GS1-600G8.3, RAB3GAP1, UBXN2B, ANO1, LRIF1, FBXO4, MATCAP2, KLF2, RALYL, CXCR4, LHCGR, CRYGB, PAX6, HERC3, SETMAR, DCX, PURG, GRIA4, BTN2A1, NLGN1, STK32B, TEFM, SCGB1D1, CZIB,
PLCXD1, TAF1B, NRIP3, U2AF2, GTF2E2, ADAMTS20, TAS2R4, METTL18, GOSR1, UTP18, CST4, RAB40A, ACSM5, CA10, CCDC93, ZIC1, EDDM3B, PGK1, ZNF492, SEC22A, NDP, IL21, GEMIN2, DIAPH3, GABRG3,
GPD2, AIRIM, TMA16, KRT10, ZMYND11, EIF1B, CCND2, METTL4, EPHA7, CROCCP3, PHB2, MPPED2, LCOR, RPL7A, SNX16, HSPA8, ZNF45, MAML3

Decreased expression (249):
NGRN, MTUS1, CSNK1G2, FAM174B, TMEM131L, DDIT3, ANKZF1, DUSP22, BECN1, PDHX, LDB1, PTTG1IP, IDH2, WDTC1, SMPD2, NEIL1, DEPP1, PLA2G6, GADD45B, ARIH1, TACC2, VAMP7, RAB21, SSH3, ATG9A,
SLC38A1, POLDIP2, AGER, ZNRD2, UBAP2, BCL9, SREBF1, MXD3, EPYC, GAA, PRSS12, SIL1, DNAJB2, REEP2, ASIC2, HDAC5, TENM3, TMEM132A, ZNF710, CHCHD7, TUBA4B, RIMBP2, BCL2L10, SEM1, GPX4,
AMBRA1, OSBPL9, TBC1D8, KLF13, PA2G4, TARBP2, SIGIRR, PEX13, FKBP10, PPIB, WNT7A, DUSP26, COMMD9, PLD2, SPAG7, MYOZ1, CACNB3, HCFC1R1, PLAG1, SMARCC2, PIK3C2B, CD151, CCDC40, FKBP1B, DCTN1,
TBCD, PLEKHJ1, MXD4, INTS1, MICAL1, ACVR1B, PMM1, PNPO, COPS7B, ZNF444, DNASE1L1, GNAI2, SCAMP4, PEX11B, KLHL24, POU2F2, TEKT2, NBR1, AMHR2, ADGRL1, SLC38A7, NUP93, DST, INCENP, CYB561,
ABCC5, TSNAXIP1, DNAAF8, RNF8, ZNF358, RPL10, PLEKHA1, ARHGEF10, MFGE8, EPHB4, TULP3, ACTN3, TPPP3, KRR1, PRSS1, OPLAH, UBXN1, ATP6V0B, GPR137B, EFHC1, TRPV4, INTS11, AP4M1, GALNT2, POLR2E,
SASH1, IGFBP2, IL23A, RAMP1, AGFG1, UBTD1, PECR, MX2, CDS2, ANKHD1, CHMP6, TOP6BL, NBL1, USP39, SGTA, RHOG, WDR59, EBI3, REEP4, PDCD4, SBF1, FSD1, RND1, BIK, IDE,
HMGB1, AEBP1, VPS33B, KLF6, LSS, DHX58, CLCN7, ZNF408, PAN2, MOSPD3, BBLN, LRRFIP1, NFE2L1, BAG1, MBD1, NACAD, CAPN3, GP9, SAP18, PANK2, DNAH3, SCARB1, MAST4, ABCA3, PREP,
CIB1, PSME3, CEP131, SRD5A1, HOXB5, TNNI2, RAPGEF5, SLC5A5, PTGIR, PSME4, LIMK2, BBS4, SPON2, SPSB1, TRPM4, REX1BD, TNK2, TLX1, DUSP8, ZNF451, RASSF7, GNL1, SRPK3, PPP6R2, DRAM1,
NINJ1, LMBR1L, G6PC3, OVOL1, SMARCA5, MAP4K2, ALG12, THAP4, DXO, PCBD1, TJP3, DDB2, KATNB1, COMMD4, MNT, SLC16A8, SLC12A7, KIAA0040, RAB13, KHSRP, CSNK1A1, ABCD1, ANXA4, PDIA2, SF3A2,
DUSP14, HRK, BCAP31, CADM1, DTNB, NUDT18, HOXC6, UBL3, TTLL3, ETV5, GSK3A, KIF26B, PTPRU, PDLIM2, RFX5, CHRNB2, ITGB1, FSTL1, AMDHD2, CHPF, SLC68A1, MYL6B, PAMR1, PHOX2B
